# Irf7 (DataSet_11_313)

Organism: Mus musculus
Source: KnockTF
Method: differential expression after knockdown or knockout of a transcription factor or cofactor; direction is not given

Most changed genes, in the source's order (500):
Xlr, Mc2r, Chit1, Lipg, Fstl4, Nutm1, Epha5, Cfh, Gdf3, Arhgef38, Upb1, Col6a3, Vill, Sncaip, Acvr1, Tceal8, Trem2, Akr1e1, Strc, 1700048O20Rik, Pla2r1, Vnn3, En2, Tmem178, Nmral1,
Arhgef37, Slc25a43, Unc79, Rnd3, Erc2, Trap1a, Clec4b1, 2810025M15Rik, Shroom2, Col6a4, Hspa12a, Thrb, Prdm16, Spin4, Klf4, Cd209a, Nrp1, Cd200r3, Rnf150, Mlph, Smc1b, Vstm5, Atf3, Fn1, Cyp2a5,
Gja5, Tie1, Pla1a, Scube1, Efcc1, Bcl11a, Dnajc6, Btnl1, Rpl39l, Sec16b, Gdpd2, Hnf4a, Ms4a8a, Sdk1, Dyrk4, Akr1c13, Clec4a1, Gpr161, Aldh1a7, Tspan33, Zc3h12d, Bmal2, Krt23, Tmem98, Egr3,
Acaa1b, Kcnab1, Slamf7, Plxdc2, Skint3, Il1b, Zcchc24, Has2, Aspa, Axin2, Amer2, Megf6, Fpr2, Arsi, Pcbp3, Six4, Oas1h, Thsd7b, Pid1, Kctd14, Dbx2, S100a4, Rfx8, Tasl2, P2ry6,
Slc28a3, Cd74, Tmem9, Lrfn3, Msi1, Nr4a1, Sulf2, Cd7, Cnpy1, Pcdhb11, Dock7, Trib1, Hoxb13, Ankrd33b, Lpl, Rtp4, Rgs5, Gria1, Serpina11, Hivep2, Ciita, Gal3st1, Il18r1, Ivl, Xlr4b,
Il22ra2, Thbs1, St3gal6, Upk3bl, Dnajc22, Fcnb, Adam19, Klra2, Slc2a13, Irf4, Gstm2, H2-Eb1, Abca6, Adcyap1r1, Top6bl, Ednra, Rnase6, Serpinb6b, Fpr1, Serpinb8, Ahnak, Lyz1, Gad1, Sim2, Adamtsl3,
Enah, Or10ad1b, Cystm1, Unc13c, Adora2b, Rhoj, Abcg8, E230016K23Rik, Cd40, Rbpms, Snhg11, Rbfox2, Sdc2, Serpina10, Cd22, Espnl, H2-Aa, Tnik, Tcp10b, Boc, Rbm24, Dcaf12l1, Rgs8, Tnnt3, Slc47a1,
Fam217a, Cd96, Nt5c1a, Ecel1, Fhdc1, Styxl2, Gpc4, Calca, Slc17a3, Batf3, Rerg, Dpp4, F7, Tslp, Angptl2, Stxbp6, Tlr8, Iigp1, Or2b7, Abca9, Galnt18, Il13ra1, Ankrd22, Abcc9, Prss30,
Angptl3, Lifr, Mmp8, Myo1b, Tdrkh, Ifitm6, Zbtb46, Nlrp3, Fam110c, Slc22a3, Qpct, Zkscan16, Zfyve9, Wdr95, Unc5cl, Ndnf, Ckmt1, Proser2, Fcer2a, Il10ra, Inhbb, Prss3b, Plbd1, Klri2, Prss42,
Kynu, Cst6, Lrrc9, S1pr5, Slc15a3, Pcdh18, Bex2, Ngp, Slc35g3, Cttn, Tspan13, Camp, Dock4, Ampd1, St3gal5, Klf2, Egfem1, Cdh13, Pdgfrl, Nupr1, Hdc, Cd86, Galnt9, Xlr4c, Tmem255a,
P2ry10, Lrg1, Myl10, Ifi205, Col24a1, Atp8b5, Gpr35, Glod5, Gimap5, Mylk, Tmem176a, Cela3b, Arhgap20, Cx3cr1, Tdrd9, Slc22a17, Sstr4, Kmo, Rasal2, Gspt2, Asprv1, Slc24a2, Orm1, Kctd19, Slc18a1,
Ctnnd2, Nav3, Ltf, Zfp248, Ramp3, Glb1l2, Skida1, S100a9, Hunk, Coxfa4l2, Tox, Jakmip1, Macrod2, Rnf180, Pitx1, Ahr, Gpr155, A830018L16Rik, F2rl1, Myo16, Cd8b1, Fsd2, Celf4, Clec4a3, S100a8,
Rimklb, Wfikkn2, A530064D06Rik, Gjc1, Havcr2, Tmem132a, Sema4f, Fzd3, Ccl3, Tmem176b, Sgca, Slc24a3, Bst1, Ace, Oit3, Hes5, Cacna1h, Nmur1, Agmo, Rgs9, Krt83, Card10, Itga9, Dixdc1, Sptlc3,
Itgb2l, Taf9b, Slc9a7, Clmn, St6gal1, Hepacam2, Ptgs2, Ifit1, S100a3, Atp9a, Mmp9, Zkscan2, Syt17, Msr1, 6430548M08Rik, Ehd3, Fam20a, Cyp2s1, Spats2, Ogdhl, Siglech, Arhgef9, Plekhm3, Pcbd1, Lsp1,
Cacna1g, Rab40b, Chrnb4, Hs3st1, Rtn1, Rbm44, Aig1, Fras1, Pbx1, Ccl2, Clec4n, Vangl1, Hectd2, Mfrp, Vcam1, Cacna1e, Bmp5, Apoh, Gm11961, Ces1d, Abcg2, Mgl2, Lyve1, Zfp300, Cxcl2,
Igfbp7, Naaa, Mxra7, Etv4, Tmem44, Dusp8, Fbxo43, Coxfa4l3, S100a6, Mtus2, Plek2, Aox1, Cadm3, Trpv3, Ccl6, Adamtsl1, Csmd1, Alcam, Bex1, Rbp4, Lrrc23, D130043K22Rik, Epha2, Pld2, Plxnb2,
Capn11, Apbb1, Ctss, Tmem198, Scn8a, Trps1, Or10aa1, Slc2a7, Rgs1, A730036I17Rik, Emp1, Tnfrsf17, Tm4sf1, Dsg2, Dip2c, Spink2, Slc1a3, Rnf128, Hmcn1, Ppp1r16b, Arhgap12, Il6st, Ybx2, Fcrl2, Cd200,
Rnase10, Xdh, Klrc1, Zfp36l1, Eps8, Ptger3, Map3k9, Dmrtb1, Lyz2, Ccl4, Tead4, Hook1, Adap2, Snx31, Klk1b27, Tnfsf9, Tbxa2r, Mmel1, Henmt1, Gsg1, Panx2, Mlxipl, Pxdc1, F9, Ghr,
Ucn2, Gm5431, Wbp2nl, Plekhg4, Rab30, Tmem215, Gstp2, Nfkbiz, Hmgcll1, Megf10, Tgfbr3, Fkbp14, B430212C06Rik, Gpr173, Irf5, Plxdc1, Grk5, Myof, Upk1b, Slc13a5, Tnfsf8, Thnsl2, Cybb, Socs3, Pcdhb12,
Arl5c, Jun, Sh3bp4, Apoe, Col18a1, Marco, Acot4, Zfp697, Dsp, Id3, Khdrbs3, Slc14a1, Fitm1, Scel, Il5ra, Tnfrsf11a, Tbc1d9, Fbxo16, Ckb, Atcay, Pde5a, Cldn23, Lpar1, Rrad, Syt5
